Compound: clopamide
Species: Homo sapiens
Database: DSigDB
Evidence: expression signature from Connectivity Map microarrays

Down in HL60 cells (345):
CCDC51, TWNK, PRKRA, UBE2S, BORA, SCAF8, UTP14A, LRRD1, LOC150776, TSPAN31, LUC7L2, PHKG2, SDF2L1, ADRM1, KRR1, ARL6IP5, PIGF, PRDM10, TCFL5, KLHDC10, RCOR1, BBLN, IKBKB, RAP2A, PSME3,
RPP40, USP25, PARL, CXXC1, H3-3A, DYNLRB1, SULT1A4, COPG1, NDUFB7, NSL1, UBE2M, S100P, SETX, CCDC47, SLIRP, NOMO2, MRPS30, LSM14A, MALT1, DCTD, SF1, OGFOD1, S100A12, STX16, UXT,
MKKS, CENPN, CHFR, NQO2, RRAGD, MMUT, BSG, PRPF8, TGOLN2, PI4KA, CLK4, TMPO, LYSET, RFC5, HMG20B, FRYL, MSH6, MYL6B, METTL3, CTBP2, PRPF3, SRP54, PPP1R12A, MRPS18A, TXNDC15,
NOMO1, PPP2CA, MEA1, GRHPR, FKBP4, COCH, WARS1, NOC4L, HNRNPD, PCK2, TRAM1, CEP76, FTSJ3, MYOF, PSMB10, ZWILCH, SS18L1, PDCD6, USP16, ZMPSTE24, YIPF3, MFAP1, EIF4E2, CUL3, ADGRE5,
CIAPIN1, ERG28, TMEM45A, KAT5, TUBG1, RNF114, IMPA2, SLC16A3, PPP1R7, SH3GLB1, KPNA4, CSNK1D, NFATC2IP, GLT8D1, CLCC1, RABEP2, CUL4A, RCHY1, NVL, IPO7, PRKCD, LARS2, SMARCA4, UCKL1, NPEPPS,
PTCH1, ZNRD2, RER1, SEPTIN2, CETN2, SMARCC1, MAP7D1, MRPS12, KLHL7, USP33, TTC3, FXR1, BLTP2, ZNHIT3, MEF2A, PLXNA1, KLHDC2, MAP3K7, RANBP6, GRSF1, RAE1, PSMB6, ID2B, SLX1B-SULT1A4, FMR1,
DHX30, UBR4, STK3, MIR4691, TRAPPC4, KRIT1, PRPF4, CBFB, VDAC1, LEPROT, VPS28, RETREG3, POLR1C, TTC3P1, LRRC47, NUP62, RGS16, CEP57, TMEM41B, MCM3AP, ANAPC5, GLA, RSRC2, NAV3, COPE,
ZNF45, ACLY, VAPB, TAX1BP3, TAOK3, PJA2, SSRP1, PQBP1, ATP6V1C1, TNFAIP3, RMDN1, COPS5, IPO5, EMC3, SPRED2, TBCB, DHX16, MYG1, NAPA, RAB5C, AMMECR1, DIAPH2, NOMO3, GART, MRPS28,
P2RX5-TAX1BP3, RNF111, PELO, NDUFS8, NUP85, NUDT1, SARS1, EIF4G1, SPHAR, MTF2, CTBP1, SMURF2, DHX40, ARAF, ORC5, UBE2B, WARS2, SLC9A6, SULT1A3, MRPL22, ID2, DCPS, TGFB1, PSMB9, WDR59,
DPM3, RNASEH1, EXOSC4, CDC6, TRIM14, PTPRE, LAMTOR2, MLX, ARFGAP2, DPH3P1, PNPLA6, CA2, DNAJC8, ZFC3H1, SF3B3, IDE, MIR4707, RTCA, SPDL1, COX7C, TRIB3, MAFF, PSMC4, CAD, RSRC1,
LARP1, FIS1, MED21, PRKCB, HELZ, INSR, PSRC1, TRIM13, SLC7A11, VARS1, ZNF195, RAP2C, SMAD7, FARSA, BID, REXO2, EFHD2, BOP1, PSTPIP2, RAB31, HADH, GALNT1, GABARAP, SENP6, UTP14C,
CDC20, TASOR2, TIMELESS, TBP, PRPS1, TIMP1, PGLS, GPBP1L1, PGRMC1, LPL, NR2C1, BTAF1, PPP3CA, RAB4A, SMPD4, TCIRG1, ZNHIT6, PDXK, FMC1-LUC7L2, NACC2, MACROH2A1, LAMTOR3, BNIP3, RIT1, MON1B,
NT5DC2, UBAP2, CEBPB, PUF60, ARPC4, PRDX2, SAMM50, SEC31A, RAB21, SQOR, EIF4G3, BCL2, TRIM27, FAH, MRPS2, SETD5, USP4, IDH3B, PSMB8, KMT5B, FNDC3B, SH3BGRL3, C11orf24, BAG5, CSNK1A1,
CTBS, TNS3, ENDOG, TRMT1, AKR7A2, RAB8A, SAE1, BICD2, LOC101060373, HGF, MRPL4, WDR74, DYRK2, NUP205, FASN, HERC1, KDM2A, HAUS4, SLX1A-SULT1A3, CYP51A1

Up in HL60 cells (180):
AAK1, ABCB6, ABO, ALPG, ALS2CL, ANKRD53, APBB2, APOBEC3F, APOE, ARTN, AVPR2, BAHD1, BAIAP2, BIRC7, CACNA2D2, CALD1, CC2D1A, CCR5, CDH6, CGB3, CGB5, CGB7, CGB8, CIRSR, CORT,
CPM, CRAT, CTAG2, CYP2D6, CYRIB, DNAH9, DNAJC4, DSPP, DXO, EFR3B, FGF17, FLT3LG, FMO4, GAGE1, GAGE12C, GAGE12D, GAGE12E, GAGE12F, GAGE12G, GAGE12H, GAGE12I, GAGE12J, GAGE2A, GAGE2B, GAGE2C,
GAGE2D, GAGE2E, GAGE3, GAGE4, GAGE5, GAGE6, GAGE7, GAGE8, GBX2, GIT1, GJB1, GLP1R, GNAS, GNL1, GOLGA8A, GP1BB, GRIK5, HAB1, HAMP, HIC2, HLA-DOA, HLA-DPA1, HS1BP3, IBA57, IBSP,
IGF2-AS, IGH, INO80B, INO80B-WBP1, INTS1, INTS3, ITGA2B, KCNK10, KCNQ1, KCNQ1DN, KIAA0485, KIF1C, KIR2DL2, KIR2DL4, KIR2DL5A, KIR2DL5B, KIR3DL3, KIR3DS1, LAMA2, LDLRAD4, LILRA4, LILRA6, LILRB3, LLGL1, LMCD1,
LOC100507630, LOC254896, LOC441259, MAG, MAP1A, MAPK8IP3, MBTPS1, MEG3, MIIP, MMP25, MORN1, MRE11, MRTFA, MUC5AC, MUC5B, NCAM1, NCAN, NKX2-1, PARVB, PCDH1, PCP4, PDE6G, PDX1, PHLDA1, PKLR,
PMS2P1, PMS2P5, PMS2P6, POU2F2, PRB1, PRDM14, PRH1, PRH1-PRR4, PRH2, PSEN2, PSMD4, PTCRA, PTGER3, RAB11FIP3, RAB2A, RAB40B, RAD52, RBM17, SBNO2, SCNN1A, SCT, SEPT5-GP1BB, SEPTIN5, SH2D4A, SIT1,
SLC12A4, SMARCE1P2, SNAPC5, SNCA, SNCG, SPAG8, SPATA2L, SS18, SSX2, SSX2B, SSX3, SYP, TBXA2R, THY1, TJP3, TNFRSF10C, TNXB, TRAPPC9, TSPY1, TTC38, TUT1, VAV2, VGF, VPS45, VPS9D1,
ZC3H7B, ZFPL1, ZNF444, ZNF688, ZNF696
